Organism: Homo sapiens
Source: Enrichr library Proteomics Drug Atlas 2023
Set type: proteins whose abundance changes after treatment with a compound
Resource: https://www.nature.com/articles/s41587-022-01539-0

Up-regulated or higher (145):
- TRIM14 (tripartite motif containing 14)
- APOBEC3D (apolipoprotein B mRNA editing enzyme catalytic subunit 3D)
- ZFAT (zinc finger and AT-hook domain containing)
- BUB1 (BUB1 mitotic checkpoint serine/threonine kinase)
- UBE2S (ubiquitin conjugating enzyme E2 S)
- SIVA1 (SIVA1 apoptosis inducing factor)
- TRAIP (TRAF interacting protein)
- PIGX (phosphatidylinositol glycan anchor biosynthesis class X)
- EEF2KMT (eukaryotic elongation factor 2 lysine methyltransferase)
- GMNN (geminin DNA replication inhibitor)
- P4HA1 (prolyl 4-hydroxylase subunit alpha 1)
- CCNDBP1 (cyclin D1 binding protein 1)
- CDC20 (cell division cycle 20)
- VDR (vitamin D receptor)
- BFAR (bifunctional apoptosis regulator)
- CTTNBP2 (cortactin binding protein 2)
- METTL6 (methyltransferase 6, tRNA N3-cytidine)
- TEX15 (testis expressed 15, meiosis and synapsis associated)
- KSR2 (kinase suppressor of ras 2)
- RAD52 (RAD52 DNA repair protein)
- ABCA13 (ATP binding cassette subfamily A member 13)
- PPME1 (protein phosphatase methylesterase 1)
- DDX11 (DEAD/H-box helicase 11)
- PRKRIP1 (PRKR interacting protein 1)
- NR1D2 (nuclear receptor subfamily 1 group D member 2)
- SHROOM1 (shroom family member 1)
- RAC3 (Rac family small GTPase 3)
- ZNF532 (zinc finger protein 532)
- ZNF557 (zinc finger protein 557)
- TIMM23B (translocase of inner mitochondrial membrane 23 homolog B)
- TWSG1 (twisted gastrulation BMP signaling modulator 1)
- KLHL21 (kelch like family member 21)
- AAMP (angio associated migratory cell protein)
- CEP78 (centrosomal protein 78)
- SUV39H1 (SUV39H1 histone lysine methyltransferase)
- EIF4EBP2 (eukaryotic translation initiation factor 4E binding protein 2)
- PITX1 (paired like homeodomain 1)
- RAB29 (RAB29, member RAS oncogene family)
- FUBP1 (far upstream element binding protein 1)
- ZRANB1 (zinc finger RANBP2-type containing 1)
- TTK (TTK protein kinase)
- RCBTB1 (RCC1 and BTB domain containing protein 1)
- GRK6 (G protein-coupled receptor kinase 6)
- PTPRU (protein tyrosine phosphatase receptor type U)
- LIMK2 (LIM domain kinase 2)
- GLUL (glutamate-ammonia ligase)
- MIER2 (MIER family member 2)
- NAA40 (N-alpha-acetyltransferase 40, NatD catalytic subunit)
- TYRO3 (TYRO3 protein tyrosine kinase)
- NEK2 (NIMA related kinase 2)
- PDE9A (phosphodiesterase 9A)
- ZNF124 (zinc finger protein 124)
- EXO1 (exonuclease 1)
- SCD (stearoyl-CoA desaturase)
- PHLPP1 (PH domain and leucine rich repeat protein phosphatase 1)
- FAN1 (FANCD2 and FANCI associated nuclease 1)
- SLC19A2 (solute carrier family 19 member 2)
- KIAA0586 (KIAA0586)
- RNF216 (ring finger protein 216)
- PCLAF (PCNA clamp associated factor)
- MOCS3 (molybdenum cofactor synthesis 3)
- MTRF1 (mitochondrial translation release factor 1)
- SCARA3 (scavenger receptor class A member 3)
- LRP6 (LDL receptor related protein 6)
- BIRC5 (baculoviral IAP repeat containing 5)
- KNSTRN (kinetochore localized astrin (SPAG5) binding protein)
- PRAME (PRAME nuclear receptor transcriptional regulator)
- HIKESHI (heat shock protein nuclear import factor hikeshi)
- ZUP1 (zinc finger containing ubiquitin peptidase 1)
- CDC25B (cell division cycle 25B)
- AEBP2 (AE binding protein 2)
- ROS1 (ROS proto-oncogene 1, receptor tyrosine kinase)
- ALKBH3 (alkB homolog 3, alpha-ketoglutarate dependent dioxygenase)
- CCDC117 (coiled-coil domain containing 117)
- CETN3 (centrin 3)
- SNRPF (small nuclear ribonucleoprotein polypeptide F)
- RSL24D1 (ribosomal L24 domain containing 1)
- ZNHIT1 (zinc finger HIT-type containing 1)
- SHQ1 (SHQ1, H/ACA ribonucleoprotein assembly factor)
- SLC7A6OS (solute carrier family 7 member 6 opposite strand)
- ADGRL1 (adhesion G protein-coupled receptor L1)
- KLF16 (KLF transcription factor 16)
- ASPM (assembly factor for spindle microtubules)
- ARHGAP11A (Rho GTPase activating protein 11A)
- OGFOD2 (2-oxoglutarate and iron dependent oxygenase domain containing 2)
- RHOBTB3 (Rho related BTB domain containing 3)
- SNX17 (sorting nexin 17)
- RFWD3 (ring finger and WD repeat domain 3)
- ADCY10 (adenylate cyclase 10)
- DONSON (DNA replication fork stabilization factor DONSON)
- TYMS (thymidylate synthetase)
- UCK2 (uridine-cytidine kinase 2)
- GINS2 (GINS complex subunit 2)
- TCF3 (transcription factor 3)
- KMT2B (lysine methyltransferase 2B)
- LARGE2 (LARGE xylosyl- and glucuronyltransferase 2)
- ODC1 (ornithine decarboxylase 1)
- GTF2A2 (general transcription factor IIA subunit 2)
- HSF2 (heat shock transcription factor 2)
- NEIL3 (nei like DNA glycosylase 3)
- MON1A (MON1 vesicular trafficking associated A)
- CBY1 (chibby 1, beta catenin antagonist)
- TRIM37 (tripartite motif containing 37)
- AXIN2 (axin 2)
- CDKN3 (cyclin dependent kinase inhibitor 3)
- ARHGAP39 (Rho GTPase activating protein 39)
- ZBTB4 (zinc finger and BTB domain containing 4)
- KPNA2 (karyopherin subunit alpha 2)
- MTMR4 (myotubularin related protein 4)
- FOXP4 (forkhead box P4)
- LCORL (ligand dependent nuclear receptor corepressor like)
- CCNB2 (cyclin B2)
- PSRC1 (proline and serine rich coiled-coil 1)
- UBE3D (ubiquitin protein ligase E3D)
- ZNF618 (zinc finger protein 618)
- DEPDC1 (DEP domain containing 1)
- ZIC2 (Zic family zinc finger 2)
- ZDHHC6 (zDHHC palmitoyltransferase 6)
- RARA (retinoic acid receptor alpha)
- MINDY4 (MINDY lysine 48 deubiquitinase 4)
- ARMCX5 (armadillo repeat containing X-linked 5)
- CEP72 (centrosomal protein 72)
- SYTL3 (synaptotagmin like 3)
- LPIN1 (lipin 1)
- POLR3H (RNA polymerase III subunit H)
- EPOP (elongin BC and polycomb repressive complex 2 associated protein)
- S100PBP (S100P binding protein)
- RAD51 (RAD51 recombinase)
- ERVMER34-1 (endogenous retrovirus group MER34 member 1, envelope)
- UROS (uroporphyrinogen III synthase)
- ZNF865 (zinc finger protein 865)
- CCDC85C (coiled-coil domain containing 85C)
- SAPCD2 (suppressor APC domain containing 2)
- BMP4 (bone morphogenetic protein 4)
- SCLT1 (sodium channel and clathrin linker 1)
- IVNS1ABP (influenza virus NS1A binding protein)
- ECD (ecdysoneless cell cycle regulator)
- CLSPN (claspin)
- GGCX (gamma-glutamyl carboxylase)
- CHEK1 (checkpoint kinase 1)
- PLK1 (polo like kinase 1)
- PMS1 (PMS1 homolog 1, mismatch repair system component)
- MKS1 (MKS transition zone complex subunit 1)
- MLF1 (myeloid leukemia factor 1)
- DEPDC7 (DEP domain containing 7)

Down-regulated or lower (141):
- PLEK (pleckstrin)
- RRS1 (regulator of ribosome synthesis 1)
- PLAUR (plasminogen activator, urokinase receptor)
- HMGA2 (high mobility group AT-hook 2)
- RPL18 (ribosomal protein L18)
- DDX18 (DEAD-box helicase 18)
- RPS26 (ribosomal protein S26)
- PLEKHN1 (pleckstrin homology domain containing N1)
- ITGAM (integrin subunit alpha M)
- H4C1 (H4 clustered histone 1)
- H1-2 (H1.2 linker histone, cluster member)
- PDS5B (PDS5 cohesin associated factor B)
- TMOD2 (tropomodulin 2)
- GDF15 (growth differentiation factor 15)
- HMGN4 (high mobility group nucleosomal binding domain 4)
- FAU (FAU ubiquitin like and ribosomal protein S30 fusion)
- EXT1 (exostosin glycosyltransferase 1)
- LAMA3 (laminin subunit alpha 3)
- S100A14 (S100 calcium binding protein A14)
- PCBD1 (pterin-4 alpha-carbinolamine dehydratase 1)
- RBMX2 (RNA binding motif protein X-linked 2)
- RPL34 (ribosomal protein L34)
- UTP3 (UTP3 small subunit processome component)
- SLC67A1 (solute carrier family 67 member 1)
- XPC (XPC complex subunit, DNA damage recognition and repair factor)
- MDK (midkine)
- ARL6IP4 (ARF like GTPase 6 interacting protein 4)
- UPF3A (UPF3A regulator of nonsense mediated mRNA decay)
- CHD3 (chromodomain helicase DNA binding protein 3)
- NIN (ninein)
- SLC25A17 (solute carrier family 25 member 17)
- ZRSR2 (zinc finger CCCH-type, RNA binding motif and serine/arginine rich 2)
- F2 (coagulation factor II, thrombin)
- ZNF616 (zinc finger protein 616)
- CHD4 (chromodomain helicase DNA binding protein 4)
- SRRM1 (serine and arginine repetitive matrix 1)
- MSRB2 (methionine sulfoxide reductase B2)
- SCAF1 (SR-related CTD associated factor 1)
- RPL36 (ribosomal protein L36)
- PLAU (plasminogen activator, urokinase)
- CTDSPL2 (CTD small phosphatase like 2)
- EIF5B (eukaryotic translation initiation factor 5B)
- FHIT (fragile histidine triad diadenosine triphosphatase)
- SERPINE1 (serpin family E member 1)
- PPP1R15A (protein phosphatase 1 regulatory subunit 15A)
- FTSJ3 (FtsJ RNA 2'-O-methyltransferase 3)
- MARCKSL1 (MARCKS like 1)
- SNRNP70 (small nuclear ribonucleoprotein U1 subunit 70)
- CIRSR (corepressor of RBPJ and splicing regulator)
- SRRM2 (serine/arginine repetitive matrix 2)
- ADIRF (adipogenesis regulatory factor)
- C1QTNF3 (C1q and TNF related 3)
- RPL29 (ribosomal protein L29)
- SYTL2 (synaptotagmin like 2)
- RPL36A (ribosomal protein L36a)
- MTDH (metadherin)
- RPL13A (ribosomal protein L13a)
- ZC3H4 (zinc finger CCCH-type containing 4)
- ERO1B (endoplasmic reticulum oxidoreductase 1 beta)
- RPL35 (ribosomal protein L35)
- GAS2L3 (growth arrest specific 2 like 3)
- ITPR2 (inositol 1,4,5-trisphosphate receptor type 2)
- GPATCH4 (G-patch domain containing 4 (gene/pseudogene))
- NKAP (NFKB activating protein)
- TTF1 (transcription termination factor 1)
- ABHD4 (abhydrolase domain containing 4, N-acyl phospholipase B)
- NOP53 (NOP53 ribosome biogenesis factor)
- LIPH (lipase H)
- MED19 (mediator complex subunit 19)
- GPATCH8 (G-patch domain containing 8)
- DNAH12 (dynein axonemal heavy chain 12)
- PPARD (peroxisome proliferator activated receptor delta)
- RPL31 (ribosomal protein L31)
- RSL1D1 (ribosomal L1 domain containing 1)
- RRP1 (ribosomal RNA processing 1)
- PRPF38B (pre-mRNA processing factor 38B)
- FBXW9 (F-box and WD repeat domain containing 9)
- LAMC2 (laminin subunit gamma 2)
- SERBP1 (SERPINE1 mRNA binding protein 1)
- HMGN3 (high mobility group nucleosomal binding domain 3)
- MYBBP1A (MYB binding protein 1a)
- RPL4 (ribosomal protein L4)
- RAP1GAP2 (RAP1 GTPase activating protein 2)
- AP3D1 (adaptor related protein complex 3 subunit delta 1)
- NUCKS1 (nuclear casein kinase and cyclin dependent kinase substrate 1)
- PPIG (peptidylprolyl isomerase G)
- MXRA7 (matrix remodeling associated 7)
- KNOP1 (lysine rich nucleolar protein 1)
- PRP4K (pre-mRNA processing factor kinase PRP4K)
- MDC1 (mediator of DNA damage checkpoint 1)
- PEX7 (peroxisomal biogenesis factor 7)
- MRPL35 (mitochondrial ribosomal protein L35)
- TMEM263 (transmembrane protein 263)
- RBBP6 (RB binding protein 6, ubiquitin ligase)
- HSPG2 (heparan sulfate proteoglycan 2)
- H1-0 (H1.0 linker histone)
- F8 (coagulation factor VIII)
- CCDC71L (coiled-coil domain containing 71 like)
- RCAN3 (regulator of calcineurin 3)
- SREK1 (splicing regulatory glutamic acid and lysine rich protein 1)
- UTP23 (UTP23 small subunit processome component)
- SERF2 (small EDRK-rich factor 2)
- NRP1 (neuropilin 1)
- HMGN2 (high mobility group nucleosomal binding domain 2)
- PNN (pinin, desmosome associated protein)
- ABCF1 (ATP binding cassette subfamily F member 1)
- SLC44A2 (solute carrier family 44 member 2 (CTL2 blood group))
- RPL6 (ribosomal protein L6)
- RRBP1 (ribosome binding protein 1)
- LYAR (Ly1 antibody reactive)
- BAG4 (BAG cochaperone 4)
- MRPL34 (mitochondrial ribosomal protein L34)
- RPL36AL (ribosomal protein L36a like)
- LLPH (LLP homolog, long-term synaptic facilitation factor)
- ZNF691 (zinc finger protein 691)
- ZCCHC17 (zinc finger CCHC-type containing 17)
- TAF3 (TATA-box binding protein associated factor 3)
- PNISR (PNN interacting serine and arginine rich protein)
- CKAP2L (cytoskeleton associated protein 2L)
- RPL32 (ribosomal protein L32)
- IGFBP3 (insulin like growth factor binding protein 3)
- SNIP1 (Smad nuclear interacting protein 1)
- NKAPD1 (NKAP domain containing 1)
- PTPRB (protein tyrosine phosphatase receptor type B)
- HMGN1 (high mobility group nucleosome binding domain 1)
- RPL7A (ribosomal protein L7a)
- RPS6 (ribosomal protein S6)
- SRSF11 (serine and arginine rich splicing factor 11)
- RPL19 (ribosomal protein L19)
- TCOF1 (treacle ribosome biogenesis factor 1)
- CHTOP (chromatin target of PRMT1)
- PDE2A (phosphodiesterase 2A)
- SURF6 (surfeit 6)
- NDRG1 (N-myc downstream regulated 1)
- H1-3 (H1.3 linker histone, cluster member)
- RPL13 (ribosomal protein L13)
- HMGA1 (high mobility group AT-hook 1)
- RPL28 (ribosomal protein L28)
- SON (SON DNA and RNA binding protein)
- H1-4 (H1.4 linker histone, cluster member)
- H1-5 (H1.5 linker histone, cluster member)

Gene list: SR 3335
